Set: AA-40-IA00_0.1uM
Species: Homo sapiens
Database: Harmonizome dataset NIBR DRUG-seq U2OS MoA Box Gene Expression Profiles
Description: Dose=0.1uM, Lomerizine, Calcium Channel Blockers;P-Glycoprotein (MDR-1) Inhibitors targeting CACNA1A, ABCB1 (Novartis, 3949)
Link: https://pubchem.ncbi.nlm.nih.gov/compound/3949
Set type: drug perturbation
Association: gene-drug perturbation associations by differential expression of gene following drug perturbation
Measurement: gene expression by RNA-seq

Increased expression (2):
- RRP9 (ribosomal RNA processing 9, U3 small nucleolar RNA binding protein)
- MYL6 (myosin light chain 6)

Decreased expression (1):
TMSB10
